# SMC6

Organism: Homo sapiens
Source: CM4AI KOLF21J CRISPRi Gene Perturbation Atlas, Harmonizome

Up-regulated genes (298):
STAR, ABCC2, PDE9A, FCRLB, MDK, APPBP2, LGALS12, ZNF547, C10orf67, AKR7L, CDH5, CNDP1, PCDHA1, B3GALT2, ZNF230, PCDHGA11, MITF, CDKN2B, TTC21A, NOTO, FZD9, RASD1, OR2A7, AKAP17A, ZNF677,
ZSCAN1, THOC2, ZNF571, PTP4A1, ARPIN, NT5C1B, LDLRAD4, SP140, FRS3, MB, PCDHGA8, MORN5, SH3RF3, PLA2G10, DNAH6, GPX7, BANF2, C16orf86, MOCS3, ABCA2, RCHY1, TAX1BP3, OSBPL11, POU2F3, ATP7A,
HNRNPD, BEST4, AKAP5, PEAR1, STK26, TMEM31, ITGAM, PARP2, ANKDD1B, EOGT, CLCN2, MYOM1, ANKRD55, CIMAP3, KLK1, KCNK15, AGAP9, DKK2, H3-5, UBXN10, HES7, CYBB, PCDH17, CWH43, TMEM132C,
BTNL9, OR51I2, VPS33A, CA2, LOC124903233, MYMX, GJA10, MYH2, C4orf36, ZFP14, AMIGO2, KYNU, NUTM2A, TGM2, ADGRF5, ACKR4, SFN, SIMC1, CD38, HDDC3, SGCZ, H2AC1, LRRC46, NOXA1, HAT1,
HIF1AN, ZNF75A, SLC44A4, BMP1, TOMM20L, IL31RA, AQP4, CXXC5, MEIG1, SV2C, NEURL1, TEX48, HLA-DMA, CPED1, RBM44, MPIG6B, MINDY4, CXCR5, TPTE, MYOZ3, ZNF100, NHLH1, ABCG4, TSKS, TAF9B,
GALR3, SHISA8, NAA30, MMP12, DENND6B, IDUA, FBXL18, CCR9, HJV, GDA, ELAC2, FYB2, NME8, EFNA1, IFT70B, SPEGNB, NSF, PPM1H, SERPINF2, PTGS1, BTBD18, FOXD1, CCDC85B, PCDH20, MEP1B,
CARD14, PATE1, F11, GNG8, KLB, TREH, KLHDC9, BGN, MMAA, PDCD1LG2, BMX, GCSAM, ZNF225, C17orf113, GP1BB, MX2, LYL1, H4C14, SYCE3, VANGL1, MLC1, SLC28A2, PRTN3, SCD5, MYOM3,
MESP2, PGM5, MACF1, BEAN1, UQCC1, SLC17A6, C2CD4C, NCS1, CH25H, CNTN5, TMEM208, TMPRSS5, SMIM31, RNF113B, COQ10B, PHETA2, BCAM, PLGLB1, LONRF2, COLEC10, TMEM132D, GUCY2D, CLCNKB, POLR2I, GRIN2C,
TRPV6, CPSF4L, PLCB1, SPAM1, PDZD8, ZNF843, FIGNL1, SMCO3, KIAA1755, HYAL3, AZU1, DNAJC25, TSGA10IP, CACNG4, ARMC12, FAAP24, SPMAP2L, TFAP2E, KLRB1, ENPP2, PDF, CRHR1, SULT2B1, IL12A, FOXN4,
OXLD1, DCTD, ZNF703, ZAR1L, STMND1, TEK, DHRSX, ZNF98, GLIS3, PLAAT4, VIL1, ADAP2, HERC1, RBM24, ATAD3B, KCTD19, CFAP43, CSRP1, DRC2, SLC11A1, CPO, NBPF10, EEF1E1, SPATA31E1, TBX19,
POLE, ZNF7, SLC26A1, TTLL2, ZNF112, UPF1, OR2AT4, TBC1D10B, GAPDHS, ARHGDIG, ASIP, SDCBP, FGF16, ACE, GPHA2, SLC10A3, DYNAP, RDH16, TNFRSF6B, BUD23, EIF4E1B, SLC7A11, ELMOD1, COX7A1, NR4A3,
GFI1B, KLHL1, REELD1, NCCRP1, BMP2, CXCR6, TPM1, SLC10A1, LPCAT4, IGFL4, CCL27, FAM228A, MAP4K1, GTSF1, NOS3, RASSF6, GAD1, MLH3, ADAM33, ZNF774, SLC4A9, CHRNA4, CHRNB3
